Organism: Homo sapiens
Source: Harmonizome dataset CM4AI KOLF21J CRISPRi Gene Perturbation Atlas
Set type: gene perturbation
Association: gene-gene perturbation associations by differential expression of gene A following perturbation of gene B
Measurement: gene expression by RNA-seq

Increased expression (230):
EPX, PRSS22, ISLR2, OR7D2, TNFRSF1B, SGPP2, AZGP1, SPDYC, TNFRSF19, SCN2B, CACNA2D4, IZUMO3, SLC22A16, HTR6, FGF18, ITGBL1, IGSF22, CCDC83, MUCL3, REN, RGS4, ARHGAP40, VWA3B, OIT3, CA7,
GLYATL1B, GPR52, FABP12, CRX, ACVRL1, NCF1, DRGX, LCLAT1, CFAP74, MCEMP1, SBK3, FER1L6, FOXL1, COL4A4, PDZD9, HEPHL1, STX3, CRH, KNG1, CD69, CBY2, PRMT2IP, PPP2R3B, GABRA6, LRG1,
HP1BP3, ARHGAP36, TMEM191C, SLC25A41, OR51L1, RRAD, NDST2, PLIN1, OR8A1, IGFL3, SERPINA11, CYP4F12, CATSPERH, ZAR1, HBG2, HTRA4, FRG2C, FOXN4, C20orf202, TMPRSS4, ADRB3, AMBP, SPATA22, SFTPA2, CCN3,
SCPPPQ1, SPMIP11, CIMIP7, PNMA6F, SPEGNB, NOTCH2NLC, PRRT1B, PLPP4, MAB21L4, CCN6, ABCA8, KL, PRDM7, LDHAL6B, IL31RA, DSG1, OR7C1, CCR6, RUNX3, CLDN2, OASL, PCDHA2, ACOT1, OR2AT4, DMBX1,
CSAG3, MVB12B, MYO18B, GDF9, TIMD4, FMR1NB, SAMD11, CDKN2A, MIP, NHLRC4, COX7A1, NUTM2B, CCL27, NIM1K, LCT, EXTL1, CSTA, DQX1, C11orf91, ANKRD60, PTF1A, LRRC43, RPA4, PCDHGB4, ACKR3,
ANKRD33, OR4D10, AGR3, FOSB, HSF4, PLA2G4E, ESAM, SMIM22, BPIFB1, PRM1, GPR62, HAND2, TMPPE, EFCC1, ADCY8, WNT10B, FAM151A, ADAM18, SYT5, NT5C1B, AMH, TF, HPN, SERINC4, CLEC4D,
C2CD4A, ALOXE3, GALNTL5, TEKT5, ZCCHC12, HLA-DQA2, PDK4, PODN, HIC1, SP5, ADAM20, CD180, SPACA5, MAS1, RAB7B, STAP1, NLRP4, RANBP17, OR52A5, NRGN, ZNF566, GPRIN1, CPLX4, PADI6, TGM1,
CXCR6, TSFM, CARNS1, FGF17, RBKS, RERGL, LRRC74A, CD8A, GRAPL, RNF148, XPO6, BTAF1, PFKFB2, LRP1B, PBX1, ZNF843, TMEM238L, ZNF121, RPS26, GABRE, SLC2A14, MSANTD2, ELAVL3, TLE1, RAB3A,
AP5Z1, PTCHD4, YPEL2, KDM2B, EMC10, ANKLE1, KDM5A, NEFL, DNAJC15, CTBP2, PTDSS2, TCF4, TIMM10, PKP2, NUP62CL, ABCB8, ZNF527, SEZ6, GJA1, ISYNA1, CCNL1, TEKT3, DDR2, CDH4, COCH,
SPEG, MRPL10, CSTF1, ADRA2A, DGCR8

Decreased expression (139):
NEURL1, RGPD8, UPP2, IGFL4, DDIT4L, NUSAP1, ADGRA2, LYG1, PCDHA4, TFPT, RPL39L, TAF3, TANGO6, INCENP, RAMP3, ZNF160, IL6R, BTBD17, MSANTD3, CCDC160, LOC105378220, TMEM63C, AOC3, SLC6A11, DCAF8,
TFF3, KMT5C, MARS1, CD247, MDGA2, APOBEC2, PWWP3B, HNMT, FAT2, MRI1, ATG3, UBAP1L, ZC3H6, PDPK1, ALPK2, COL8A2, C4orf33, USP31, TSACC, SLC18B1, ACP5, RSU1, DAPK3, GOLGA2, LIMS2,
ZNF800, PRKD1, SPNS2, SOWAHB, RABGAP1L, PELP1, MINAR2, RNF39, VCX, H3C13, GYPB, SHC4, DDX43, PCDHA1, SLC6A3, SLC5A9, MS4A4E, RHOF, PLIN2, NAPSA, YIPF7, CCNB3, TMPRSS6, SEMA3G, NWD2,
HOGA1, TTLL10, PPP1R3G, THEM6, SMKR1, TMEM132E, GP1BA, STAB1, IL12A, INHA, OLFML1, NYX, TLDC2, ZFP92, ABHD1, GPR78, PROK2, LTA4H, ANXA7, C11orf16, CTDSPL2, NECAB3, MAIP1, KCTD14, ARMCX5,
SLC13A5, PMS2, GLO1, STK26, ANK1, ADARB1, STYK1, ANAPC2, ZNF233, DUOX1, EEF2, NCBP1, TLN1, PLEKHM2, FMN1, SHLD3, KDF1, CAMK1D, CLUH, MELTF, TIGD3, CALY, CSPG4, ZFP36, ZNF202,
NTN4, FADS1, ANKFN1, SLC22A2, CREBZF, ADAM22, AP4E1, MCM7, EDNRA, SLC27A4, PCDHGA6, PLAGL2, UNC13B, RGN

Gene set: MIGA2
mitoguardin 2 (NCBI Entrez Gene Database, 84895)
